Gene list: PPARD knockdown 96h HA1E
Species: Homo sapiens
Database: Enrichr library L1000 Kinase and GPCR Perturbations
Set type: genes differentially expressed after knockdown, knockout, mutation or overexpression of the named gene
Resource: https://clue.io/

Up-regulated or higher (300):
ABO, ACADSB, ACAP2, ACOT11, ACOX1, ACTG1, ACTMAP, ACTN3, ACYP2, ADARB2, ADCK2, AGFG2, ALOXE3, AMBRA1, ANKRD26, APC, ASCL3, ASIC1, ATF6B, ATG10, ATP7A, BFSP2, BRCA1, BRINP2, BTC,
BTG4, BTN2A3P, C1orf50, C22orf31, C9orf40, CACNA1B, CACNA1I, CACNA1S, CACNB1, CCDC33, CCDC40, CCDC82, CCHCR1, CCR6, CCZ1, CD22, CEP152, CEP290, CEP295, CFAP410, CHRNA4, CHRND, CLDN11, CLPX, CNR2,
CNTNAP3B, COQ8A, COX10, CPT2, CRELD1, CRHR2, CRYAA, CSNK1E, CSNK1G1, CTIF, CYP2W1, DBF4B, DCAF13, DDX27, DENND5B, DGKE, DLK2, DNAAF8, DNAH2, DNAH9, DOCK5, DOCK6, DOP1A, DOT1L, DRC8,
DRD2, DRD4, DRICH1, DUSP26, EEA1, EFCC1, ELP6, EML3, ENOX2, EPM2A, ERCC5, ERN1, ESRRB, ETV3, EXO5, EXOG, FAAP24, FAM182B, FAM66D, FAM76A, FBXO22, FBXO41, FCGR1A, FER1L4, FFAR3,
FLJ11710, GATB, GDNF, GJA9, GLP1R, GM2A, GNL3LP1, GRM8, GSTT4, GTF2A1, GUCY1A2, H4C4, HCG4B, HCRT, HDAC6, HECW1, HERC2P3, HLA-DOA, HMHB1, HRC, HS3ST3B1, IFT54, IGHG1, IMPG2, INTS14,
ITGB1BP2, KANSL3, KCNA10, KCNC3, KCNH4, KCNJ14, KIF25, KIR3DX1, KLHL1, KPLCE, KRT19P2, KRT35, KRT38, KRT84, L3MBTL1, LDB3, LHCGR, LIMK1, LMTK2, LOC100134713, LOC441601, LOC730227, LPAL2, LPAR4, LRRC49,
LY6G6E, MAGEB3, MAP2K5, MAST2, MAU2, MCM3AP, MCPH1, ME2, MEAK7, MKRN3, MMACHC, MMP24, MOB1A, MOGAT2, MRM1, MRPL44, MSH3, MTRF1, MTRF1L, MYH15, MYL3, MYO15B, NEK9, NENF, NEU3,
NFS1, NIPAL3, NOX3, NPY6RP, NRAP, NTN3, OCLM, OR2J2, OR3A1, OR7E24, OSBPL7, P2RX2, PAFAH2, PAX4, PCK2, PCNX1, PDE3A, PDE7B, PFKFB2, PGP, PHF3, PHLDB1, PIAS2, PIGB, PKD2L2,
PMFBP1, POFUT1, POLR2J4, PPEF2, PPIA, PPP4R2, PRDM11, PROP1, PSG11, PTPRJ, PXDN, RAD51B, RAP1GAP, RBMS2, RBPJL, RDH8, RECQL5, RHO, RIPPLY3, RLBP1, RNASEH2B, RNASEL, RPL37, RPS13, RPS15,
RPS28, RPS2P45, RPS4X, SCAND2P, SCAPER, SCNN1G, SIKE1, SIRT5, SLC12A3, SLC16A5, SLC24A1, SLC26A1, SLC35F2, SLC35H1, SLC39A9, SLC4A5, SLC5A2, SLC6A7, SLC7A4, SLC9A8, SMARCAL1, SMPD2, SNX1, SPHK2, SQOR,
ST20, STOML1, SUZ12, SYK, TAAR5, TAFAZZIN, TAPT1, TAS2R14, TBC1D29P, TBL1Y, TCL6, TECPR2, TEDAR, TEX12, THRA, TMEM212, TMEM53, TMEM74B, TMEM94, TMLHE, TNNI3K, TOR1A, TPT1, TPT1P8, TRAPPC6A,
TRAPPC9, TRIM31, TSPY1, TTBK2, TTTY2, TUB, TUBGCP2, URB1, USP39, VCPIP1, VENTXP1, WRNIP1, YWHAH-AS1, ZBTB7C, ZC4H2, ZFTRAF1, ZHX3, ZIC4, ZNF142, ZNF362, ZNF460, ZNF471, ZNF510, ZNF550, ZNF614

Down-regulated or lower (300):
ACADS, ACIN1, ACTR6, AFF3, AKAP5, ANP32CP, APCS, APOC4, ARAP2, ARRB2, ASF1A, ASH2L, ASPM, ATAD2B, ATG12, ATP1A3, BDNF, BLTP3B, BLVRA, BMP10, BRD8, BRDT, BTBD18, C13ORF41, CACTIN,
CACYBP, CALCR, CAMKK2, CAPN10, CAPN11, CASP8AP2, CASR, CBLB, CBX8, CCDC134, CCDC85B, CCIN, CCN1, CCT5, CDC25C, CDC45, CDCA3, CDK1, CDK10, CDK16, CDKN2A, CDKN2D, CENPA, CENPB, CENPF,
CENPO, CHRD, CHRNA6, CHTOP, CLDN9, CLN3, CNOT6, COL19A1, COL6A1, CPSF6, CPSF7, CREBBP, CRHR1, CRLF3, CRYZL1, CSN1S1, CUL3, CYREN, CYRIB, DCAF15, DCLK1, DDX3X, DDX47, DENR, DGCR11,
DHX15, DKFZP434A062, DNAJC6, DSTYK, DYRK1A, EEF1E1, EIF2B4, EIF4G2, EIF5, ERBB3, EXOC6B, F10, FANCA, FBXL8, FBXO34, FBXO5, FGF18, FGF21, FGF23, FOXN1, FUBP1, FZR1, GABPB1, GAS2L1, GHSR,
GIPR, GNAI1, GNB1L, GPATCH3, GPR85, GRIP2, GRM1, GRM7, GTF2A2, GTF2E1, GTF3C3, GTSE1, GULP1, H2AX, HIC1, HMGB1, HNRNPA1, HNRNPDL, HOXA2, HOXA4, HSPB1, HUS1, ID2, IKZF4, IL16,
INPP4A, INTS8, KANSL2, KCNA2, KDM2A, KIF24, KIR2DL1, KIR2DL2, KISS1, KLF8, KPNA2, LCN1, LGALS13, LGI2, LRAT, LZTS1, MADD, MAGI1, MAP2K2, MAP2K4, MAPK1IP1L, MAPK4, MARCHF7, MATR3, MCRS1,
MEGF6, METTL5, MIA2, MID1, MMADHC, MMP19, MOB4, MOSPD3, MPIG6B, MSX2, MTFR1, MTHFS, MYCN, NCS1, NEIL3, NFYA, NGLY1, NHEJ1, NLGN1, NOCT, NOL12, NPPC, NSL1, NUSAP1, ODR4,
OR10H2, OR11A1, OR7A17, ORC5, OXCT2, OXSR1, PAIP1, PBK, PCDHGA3, PCDHGC3, PCIF1, PCNP, PDE4B, PEAK1, PGRMC1, PIMREG, PITX3, PKLR, PLEKHH3, PLP2, PMS1, POLR2B, POLR3G, POU3F1, PPARD,
PPP1CC, PPP2CB, PPP2R5A, PPRC1, PQBP1, PRDM4, PRDM5, PREB, PREX2, PRIM1, PRPSAP2, PRRX2, PSG9, PTH, PTMS, PUM2, QPCTL, R3HDM1, RAB3D, RAI1, RBM12, RFC5, RFX2, RHEB, RIC8B,
RITA1, RNASEH1, RNF2, RPA2, RPE65, RRP15, RUNX1, SAMD4A, SAP130, SCGB1D2, SEPTIN10, SFPQ, SGF29, SLC19A4P, SLC4A1AP, SLC5A12, SMARCD1, SMARCE1, SNRNP27, SNTB2, SNTG2, SNU13, SOCS3, SPC25, SRP19,
SRSF1, SRSF3, SRSF5, SRSF7, ST8SIA2, STK11, STX10, SYNGR3, TADA2A, TAF6, TARDBP, TCF20, TCF3, TEAD3, TEAD4, TEX11, TFAP4, TIA1, TIMM17A, TIMM17B, TLX2, TMEM151B, TMEM59L, TMPO, TNN,
TNRC6B, TOP3A, TRA2B, TRADD, TREM1, TROAP, TRPM8, TXNDC9, UBA3, UBE2D2, UCP3, UMPS, VASH2, VCL, WDR55, WSCD2, ZBP1, ZBTB39, ZC3H15, ZKSCAN7, ZNF143, ZNF24, ZNF324B, ZNF35, ZSCAN16
